famotidine-1946
Homo sapiens, Harmonizome dataset CMAP Signatures of Differentially Expressed Genes for Small Molecules

Set type: small molecule perturbation
Association: gene-small molecule associations by differential expression of gene following small molecule perturbation
Measurement: gene expression by microarray

Increased expression (99):
- AAK1 (AP2 associated kinase 1)
- ABCC1 (ATP binding cassette subfamily C member 1 (ABCC1 blood group))
- ABHD3 (abhydrolase domain containing 3, phospholipase)
- ACLY (ATP citrate lyase)
- ACVRL1 (activin A receptor like type 1)
- ADAM12 (ADAM metallopeptidase domain 12)
- ADORA1 (adenosine A1 receptor)
- ANAPC2 (anaphase promoting complex subunit 2)
- APOE (apolipoprotein E)
- ARAP1 (ArfGAP with RhoGAP domain, ankyrin repeat and PH domain 1)
- ARB2A (ARB2 cotranscriptional regulator A)
- ARSJ (arylsulfatase family member J)
- ATG12 (autophagy related 12)
- BBLN (bublin coiled coil protein)
- BCL9 (BCL9 transcription coactivator)
- BMP6 (bone morphogenetic protein 6)
- BMPR1A (bone morphogenetic protein receptor type 1A)
- CACTIN (cactin, spliceosome C complex subunit)
- CHN2 (chimerin 2)
- CIZ1 (CDKN1A interacting zinc finger protein 1)
- CST4 (cystatin S)
- CUEDC1 (CUE domain containing 1)
- DDX11 (DEAD/H-box helicase 11)
- DHTKD1 (dehydrogenase E1 and transketolase domain containing 1)
- DNAJA4 (DnaJ heat shock protein family (Hsp40) member A4)
- EIF2AK1 (eukaryotic translation initiation factor 2 alpha kinase 1)
- ENOSF1 (enolase superfamily member 1)
- FASTKD4 (FASTK mitochondrial RNA regulator 4)
- GATAD1 (GATA zinc finger domain containing 1)
- GEMIN4 (gem nuclear organelle associated protein 4)
- GFER (growth factor, augmenter of liver regeneration)
- GLI3 (GLI family zinc finger 3)
- GMPR (guanosine monophosphate reductase)
- GNAQ (G protein subunit alpha q)
- GTF3C1 (general transcription factor IIIC subunit 1)
- HFE (homeostatic iron regulator)
- HHEX (hematopoietically expressed homeobox)
- HLA-G (major histocompatibility complex, class I, G)
- HMOX2 (heme oxygenase 2)
- HOXA10 (homeobox A10)
- HOXC10 (homeobox C10)
- IGHG1 (immunoglobulin heavy constant gamma 1 (G1m marker))
- ITPR3 (inositol 1,4,5-trisphosphate receptor type 3)
- ITSN1 (intersectin 1)
- KLF6 (KLF transcription factor 6)
- KLHL3 (kelch like family member 3)
- KRT17 (keratin 17)
- LPP (LIM domain containing preferred translocation partner in lipoma)
- MBD2 (methyl-CpG binding domain protein 2)
- MECP2 (methyl-CpG binding protein 2)
- MYCBP (MYC binding protein)
- NCAM1 (neural cell adhesion molecule 1)
- NPAT (nuclear protein, coactivator of histone transcription)
- NUDT2 (nudix hydrolase 2)
- NUP98 (nucleoporin 98 and 96 precursor)
- ODR4 (odr-4 GPCR localization factor homolog)
- OLFM1 (olfactomedin 1)
- PAIP1 (poly(A) binding protein interacting protein 1)
- PDK2 (pyruvate dehydrogenase kinase 2)
- PEX16 (peroxisomal biogenesis factor 16)
- PIAS2 (protein inhibitor of activated STAT 2)
- PKP1 (plakophilin 1)
- PLD1 (phospholipase D1)
- PLPBP (pyridoxal phosphate binding protein)
- PLXND1 (plexin D1)
- POLDIP3 (DNA polymerase delta interacting protein 3)
- PPIL2 (peptidylprolyl isomerase like 2)
- PPP1R10 (protein phosphatase 1 regulatory subunit 10)
- PRKD2 (protein kinase D2)
- PTGDS (prostaglandin D2 synthase)
- PTPN18 (protein tyrosine phosphatase non-receptor type 18)
- PTPRF (protein tyrosine phosphatase receptor type F)
- PTPRT (protein tyrosine phosphatase receptor type T)
- PXN (paxillin)
- RAB3IL1 (RAB3A interacting protein like 1)
- RAD50 (RAD50 double strand break repair protein)
- RANBP3 (RAN binding protein 3)
- RNF126 (ring finger protein 126)
- SCD (stearoyl-CoA desaturase)
- SH2D1A (SH2 domain containing 1A)
- SLC22A14 (solute carrier family 22 member 14)
- SLC30A1 (solute carrier family 30 member 1)
- TAF12 (TATA-box binding protein associated factor 12)
- TAF9B (TATA-box binding protein associated factor 9b)
- TAP2 (transporter 2, ATP binding cassette subfamily B member)
- TEAD1 (TEA domain transcription factor 1)
- THTPA (thiamine triphosphatase)
- TIMM10B (translocase of inner mitochondrial membrane 10B)
- TNNI3 (troponin I3, cardiac type)
- TSR1 (TSR1 ribosome maturation factor)
- UBAP2L (ubiquitin associated protein 2 like)
- UBOX5 (U-box domain containing 5)
- UFL1 (UFM1 specific ligase 1)
- UNC45A (unc-45 myosin chaperone A)
- USP24 (ubiquitin specific peptidase 24)
- WNT7A (Wnt family member 7A)
- YLPM1 (YLP motif containing 1)
- ZNF609 (zinc finger protein 609)
- ZNF764 (zinc finger protein 764)

Decreased expression (99):
- HSD17B11 (hydroxysteroid 17-beta dehydrogenase 11)
- CCNP (cyclin P)
- YIPF1 (Yip1 domain family member 1)
- LUC7L (LUC7 like)
- PTBP2 (polypyrimidine tract binding protein 2)
- MGMT (O-6-methylguanine-DNA methyltransferase)
- IRF2BP1 (interferon regulatory factor 2 binding protein 1)
- ZDHHC18 (zDHHC palmitoyltransferase 18)
- ST3GAL1 (ST3 beta-galactoside alpha-2,3-sialyltransferase 1)
- NMNAT2 (nicotinamide nucleotide adenylyltransferase 2)
- DMTF1 (cyclin D binding myb like transcription factor 1)
- ZBED1 (zinc finger BED-type containing 1)
- RLIG1 (RNA 5'-phosphate and 3'-OH ligase 1)
- ZNF12 (zinc finger protein 12)
- NUP42 (nucleoporin 42)
- MB (myoglobin)
- KLHL12 (kelch like family member 12)
- ARHGAP5 (Rho GTPase activating protein 5)
- CSGALNACT2 (chondroitin sulfate N-acetylgalactosaminyltransferase 2)
- PPL (periplakin)
- C3orf18 (chromosome 3 open reading frame 18)
- NHEJ1 (non-homologous end joining factor 1)
- SLC25A38 (solute carrier family 25 member 38)
- SOAT1 (sterol O-acyltransferase 1)
- TINF2 (TERF1 interacting nuclear factor 2)
- LONRF3 (LON peptidase N-terminal domain and ring finger 3)
- NOD1 (nucleotide binding oligomerization domain containing 1)
- PPCDC (phosphopantothenoylcysteine decarboxylase)
- CCDC68 (coiled-coil domain containing 68)
- CLGN (calmegin)
- GPX2 (glutathione peroxidase 2)
- NINJ1 (ninjurin 1)
- BNC2 (basonuclin zinc finger protein 2)
- NME3 (NME/NM23 nucleoside diphosphate kinase 3)
- CLPB (ClpB family mitochondrial disaggregase)
- MINDY3 (MINDY lysine 48 deubiquitinase 3)
- PARG (poly(ADP-ribose) glycohydrolase)
- SHPK (sedoheptulokinase)
- STEAP3 (STEAP3 metalloreductase)
- UBXN2B (UBX domain protein 2B)
- STAM (signal transducing adaptor molecule)
- KPNA4 (karyopherin subunit alpha 4)
- NSUN3 (NOP2/Sun RNA methyltransferase 3)
- DPP3 (dipeptidyl peptidase 3)
- CDKN1A (cyclin dependent kinase inhibitor 1A)
- PITPNM1 (phosphatidylinositol transfer protein membrane associated 1)
- CZIB (CXXC motif containing zinc binding protein)
- TTC4 (tetratricopeptide repeat domain 4)
- ARGLU1 (arginine and glutamate rich 1)
- ZSCAN5A (zinc finger and SCAN domain containing 5A)
- SAP30BP (SAP30 binding protein)
- ESF1 (ESF1 nucleolar pre-rRNA processing protein)
- EPS8 (EGFR pathway substrate 8, signaling adaptor)
- ZNF552 (zinc finger protein 552)
- DHRS3 (dehydrogenase/reductase 3)
- PYROXD1 (pyridine nucleotide-disulphide oxidoreductase domain 1)
- JOSD1 (Josephin domain containing 1)
- FICD (FIC domain protein adenylyltransferase)
- KLHL21 (kelch like family member 21)
- NCBP3 (nuclear cap binding subunit 3)
- ACADM (acyl-CoA dehydrogenase medium chain)
- CROT (carnitine O-octanoyltransferase)
- RTL8A (retrotransposon Gag like 8A)
- ZNF226 (zinc finger protein 226)
- JRKL (JRK like)
- PDCD10 (programmed cell death 10)
- DENND1B (DENN domain containing 1B)
- TTC13 (tetratricopeptide repeat domain 13)
- ZNF358 (zinc finger protein 358)
- ZNF562 (zinc finger protein 562)
- SLC5A5 (solute carrier family 5 member 5)
- STARD13 (StAR related lipid transfer domain containing 13)
- KATNBL1 (katanin regulatory subunit B1 like 1)
- ACTR8 (actin related protein 8)
- ASCC1 (activating signal cointegrator 1 complex subunit 1)
- GATC (glutamyl-tRNA amidotransferase subunit C)
- ZNF302 (zinc finger protein 302)
- ELAVL2 (ELAV like RNA binding protein 2)
- GINS1 (GINS complex subunit 1)
- STXBP1 (syntaxin binding protein 1)
- RPL23AP32 (ribosomal protein L23a pseudogene 32)
- DENND1A (DENN domain containing 1A)
- IL15RA (interleukin 15 receptor subunit alpha)
- ZNF623 (zinc finger protein 623)
- RNF144A (ring finger protein 144A)
- ARHGEF18 (Rho/Rac guanine nucleotide exchange factor 18)
- STBD1 (starch binding domain 1)
- PLCD1 (phospholipase C delta 1)
- APIP (APAF1 interacting protein)
- TRIM8 (tripartite motif containing 8)
- SPAG16 (sperm associated antigen 16)
- ZFYVE16 (zinc finger FYVE-type containing 16)
- RINT1 (RAD50 interactor 1)
- FAF1 (Fas associated factor 1)
- TAF1A (TATA-box binding protein associated factor, RNA polymerase I subunit A)
- TLE5 (TLE family member 5, transcriptional modulator)
- AVPI1 (arginine vasopressin induced 1)
- GCHFR (GTP cyclohydrolase I feedback regulator)
- CPOX (coproporphyrinogen oxidase)
